Organism: Homo sapiens
Source: Enrichr library LINCS L1000 Chem Pert
Set type: genes differentially expressed after treatment with a drug or compound
Resource: https://clue.io/

Up-regulated or higher (136):
AASS ABCA4 ABCA5 ABCA6 ABI2 ACTL7A ADAMTS7 ADCYAP1 ADRA1A AHNAK ALDH3A1 ALMS1 ALOX5AP ANK1 ANKRD12 APEH APMAP APOE ARHGEF3 ATP2C1 ATP5F1D ATP6V0E1 ATP6V1E1 BBS4 BDH2
BMP7 BNC2 C1QA CA4 CALU CAPG CAPRIN1 CASKIN2 CASP1 CBX3 CCHCR1 CCL25 CCND2 CD81 CDC14B CFDP1 CFH CGGBP1 CLN3 CNTNAP2 COL6A3 CTF1 CXCR5 CYP2C18 DCUN1D4
DERA DIPK1A DNAI2 DPM2 DPYSL3 DTNA DYNC1LI1 EI24 ENDOU ENPP1 EP300 EPHX2 FBXO24 FUT1 GPATCH1 GPC1 GPD2 GUCA1B GYS1 HAVCR1 HDAC6 HLA-DRA HLF HOXA11 HSPH1
HTR5A IDS IGHM IL16 ILK IMPG1 INVS IPO7 ITGA2B KCNMA1 KDM6A KIAA0753 LAMA3 LEPR LILRA2 LMO4 LSM14A MACO1 MAPRE3 MARS1 MLN MS4A12 NOX4 NPAT NPM1
NR0B1 NR0B2 NRF1 NRL NTRK2 ODR4 OSM P4HA2 PBX1 PLPBP POU4F2 PRKD3 PRLH PRNP PTGES PTK2B PTMA RAD50 RFC5 RNF167 RNF34 SMC1A SYNGR3 SYNRG TAF1A
TAX1BP1 TBC1D1 TCF3 TJAP1 TMEM97 UBE2C UTP25 WASHC3 ZNF821 ZNF83 ZNF862

Down-regulated or lower (140):
ADAM17, ADCY2, ADGRB3, AJAP1, AKT1, ALDH3B1, ALDH6A1, AMACR, ANAPC5, AP1M2, AP3B1, AP3D1, APC, ARHGAP32, ARHGAP33, ARHGDIB, ASB1, ASGR2, ATM, ATP2B1, BBIP1, BCLAF1, BID, BLOC1S1, BTN3A1,
BUB1, C14orf93, C2CD2, CACNB1, CADM4, CALD1, CALM1, CBLB, CCDC81, CCL18, CCL5, CCNC, CCZ1, CD36, CD55, CD7, CD84, CD86, CDH18, CDKL5, CDKN2D, CDX4, CEP135, CFP, CHD7,
CHML, CHRDL1, CHRNA4, CLEC7A, CLOCK, CMAHP, COCH, COL2A1, CPNE6, CPS1, CRYBB1, CSPG4, CTDSP1, CUEDC1, CXCR3, DAAM2, DAPK1, DAXX, DCK, DICER1, DNAH3, DNPH1, DRAP1, EFHD1, EGFR,
EIF3M, EIF5A, ELAVL4, ELOC, EPS8L2, ERBIN, ESRRA, EVA1B, FEV, FGFR1, FRZB, FTSJ1, GAB2, GGA1, GNAT1, GNB5, GORASP2, GRK3, GUK1, GZMK, H4C4, HAPLN1, HBB, HESX1, HGF,
HROB, IARS2, IDH3G, ISL1, KDELR2, KDSR, KIFBP, L1CAM, L1TD1, LSR, MYL9, NIBAN1, NOS2, NOTCH1, NUP133, OXCT1, PIGB, PLEKHH3, POP4, POU3F2, PTBP2, PXN, RAB27A, RADX, RAI14,
RGS2, RPN1, RRN3, SPR, STAT5B, TAFAZZIN, TBC1D31, THAP11, TMA16, TMED10, TOP2A, UBE3B, UFM1, WIPI1, XBP1

Gene set: CPC004 HA1E 24H-ag 957-10.0
